Organism: Homo sapiens
Source: Enrichr library LINCS L1000 Chem Pert Consensus Sigs
Set type: genes differentially expressed after treatment with a drug or compound
Resource: https://maayanlab.cloud/sigcom-lincs/#/Download

Up-regulated or higher (244):
SERPINF1, IL13RA2, MMP10, CLEC2B, TMEM131, NQO1, SULF1, PAK6, NDUFA6, SIRT3, SLC26A2, LAMP3, MGP, STAP2, GIMAP6, INPP4B, REEP1, ETHE1, DDX60, APOBEC3G, LY96, TBC1D8, CD46, SLC30A1, HSPB3,
RSAD2, ACOX2, TNFRSF11B, ANG, ABCA3, FXYD3, BHLHE41, SATB2, RARRES2, NT5E, CAST, TNFSF14, RBPMS, MAMLD1, WEE1, HOXC10, AMACR, CTSH, PTMS, PTPRC, PLEKHF2, GSAP, SAMSN1, KRT23, AKR1C1,
RNF128, AIM2, DDX3Y, PLXNC1, ITGA4, RHCG, PCYOX1, CLIC5, IER5, RAB14, CD52, SCO2, SUGCT, CFB, MOXD1, SERPINB9, FCGR2A, COA3, PLAAT4, FABP4, IARS2, SPRR1B, CD200, CCNE2, IFI35,
SPON1, TIPRL, DES, CD69, KHDRBS3, RTP4, KRAS, AP1S2, HP, DEFB1, UNC50, NRIP1, PEX11B, PCOLCE, ACSL5, ACOT9, DCAF6, NUPR1, HDAC9, GLCE, TFAP2A, RAI2, CXCL14, PCLAF, MUC5B,
SCAND1, ASS1, CAP2, PHLDA2, SPRR2B, CALCOCO2, BTG3, ST6GAL1, SSPN, IMPA2, OLFM1, CDK5R1, TRIM22, CAMLG, ARHGEF3, VPS28, THBS1, IFITM1, TMSB15A, HLA-DPA1, NME3, ESR1, FBLN1, HPGDS, GBP2,
CHD1, TBC1D9, AK1, NDUFB7, JMJD6, NPY1R, DUSP5, MDFIC, HTR2B, CD300A, C1QB, MGAT2, TSC22D3, USP9Y, UCHL1, YIPF5, DOK5, CRYAB, ISG20, LST1, PYCARD, LIPA, SOX9, C1GALT1C1, DTL,
HMGCS1, TGFB3, AOPEP, PMM1, IDO1, ST6GALNAC2, SERPINB6, ENPP1, CXADR, SPINK5, CKS2, GUCY1B1, B3GNT2, TRPM4, HPGD, SMYD3, ADAM10, CCL20, IL15, CXCL11, CA12, HSD17B11, FERMT1, LPAR6, CCL4,
SELENBP1, RPS4Y1, CXCL13, NR0B1, NFE2L3, HMGN4, GBP1, HOXB2, PLN, TRAF5, VAMP5, THAP11, GSTA4, EMX2, TATDN2, ADCY9, SPRR3, ADIRF, LAP3, PCNA, SLC35D1, COX5B, GAS1, IFI44, CEACAM1,
KLF10, PAK1, MPZL2, DCUN1D4, CHEK2, TSPAN13, TOX3, WIPI1, MX1, ADAM28, TYMS, LYN, PIR, KDM5D, SEL1L3, MYL6B, ECI2, AQP8, AKR1C3, COL11A1, COMP, NNMT, AKR1C2, MAGEH1, CEACAM5,
STEAP1, CXCL10, CRYM, KCNS3, RASGRP1, TPM2, MDK, DPM3, TXNDC9, NPAS2, COX7A1, TMEM14A, CFI, SLAMF7, MS4A4A, MEF2C, ATP10B, EIF1AY, FMO5

Down-regulated or lower (244):
ATP2A3, CDKN1C, LIMCH1, LCN2, BASP1, PIP4K2A, PIEZO1, AUTS2, FGFR3, SLC39A14, GREB1, MLXIP, GNAS, KRT19, SMC1A, NPIPA1, KIAA0753, PSD3, DNAJC6, CTSG, MT1E, DCLK1, LPP, DSP, CPA3,
GABRP, DDX10, TSPAN4, EXT1, KIF5C, MT1H, AZU1, LOXL2, FN1, JAM3, CHD7, CASP9, TCF7, SPOCK1, RELB, FABP5, SIDT2, DMD, SGK1, DKK1, SKI, STAT1, UCHL3, GOLGA8A, SDCBP,
CEACAM8, RIOX2, PNN, IRS2, PDE10A, STK39, ID3, CA2, DLC1, FOLR1, MPO, DLK1, PEG10, CAPN1, TP53BP2, IL6, S100A10, SLC43A3, GSK3B, DDX27, TJP2, MGAM, FBXO11, REG1B, VTCN1,
JAG1, NAXD, STX16, PODXL, REG3A, CDA, FBXO2, CELF1, HLF, TCEAL2, MS4A1, PELI2, BPI, LITAF, REG1A, HMBOX1, DCLRE1C, KRT7, FGFR1, SCGB2A2, ABAT, GAREM1, PPM1H, CCT4, ATP6V1D,
FSTL1, MT1X, PFKP, SPARCL1, LAMA3, SPINK4, SYT11, PLEKHB1, PVALB, PUF60, S100P, PILRB, TENT5A, ACTN1, S100A11, GPRC5B, ANXA10, FTO, MT2A, PTX3, CCN1, ZIC1, OLFM4, PRKAR1A, MEIS2,
MMP9, SLC11A2, LDHB, RASSF2, AGTPBP1, DYSF, DHRS2, SAMD4A, PPP2CB, NPIPB3, F3, PEG3, ELANE, SCN3A, KRT14, DENND5A, MBNL2, DAAM1, ZNHIT6, AQP4, VAT1, AKAP11, DDX21, ABCA8, YTHDF1,
NELFCD, CBFB, ARHGAP32, PTCH1, RNASE2, CPE, MT1HL1, TARP, DDX42, COL6A2, CSRP2, CXCL12, CXCL1, IKZF1, CTH, MCAM, FNBP1, SPRY2, RNASE3, QSOX1, FAM171A1, SERHL2, EPCAM, PLAGL1, NOTCH2NLA,
SHTN1, IGF2BP3, DDX11, IFI27, SLC25A13, ENO1, MKNK1, TEX10, PPM1B, XPNPEP1, FABP7, WASHC4, CDKN2A, PCDH9, CTNNBIP1, MT1G, CAMTA1, PAX6, PAQR6, DEFA4, MT1F, MAGEB2, PLCL1, FGF1, COL9A3,
FUT9, ABCC5, MUC1, ADD3, MINK1, CTNND2, PRKCA, MS4A3, ACSBG1, FASN, ENPP2, LRRN3, NPY, TCN1, PGAM1, RBMS1, NOSIP, CCP110, KRT17, PMP22, CAMP, SMURF2, LPIN1, SERPINB5, HSPA5,
GNAQ, ANXA3, TMEM63A, SOBP, LTF, TIMM22, TACSTD2, TRIM29, INPP5A, ADRB2, HERPUD1, PNMA8A, PRG2, SPRED2, LGR5, CAPRIN2, CSTA, PRMT1, KIF13B

Gene set: SA-1922261
